Organism: Homo sapiens
Source: CM4AI KOLF21J CRISPRi Gene Perturbation Atlas, Harmonizome

Up-regulated genes (232):
NT5C1A, OR52N4, ALDH1A1, TMEM225B, CA6, PKP1, APBB3, IMPG2, OR2AG1, MAGEA9, TRAPPC3, SLC26A1, HTD2, GARIN1A, PLK2, VAX1, TMEM86B, GGT7, ADGRB3, VSIG8, SLC6A17, IQGAP3, UGT2A3, CFAP92, IFT70B,
PROZ, GSTM5, MUC5B, ANKRD33, DMRTB1, MCIDAS, LCT, OR10G4, FGFR1OP2, CLDN9, OTC, CEACAM16, CPED1, PRRT1B, UBQLNL, MAGEA3, CLCNKA, SYNJ2BP, PIK3R6, ATP13A5, SH3BP1, KLHL6, GATA3, PRR3, GGTA1,
H2BW2, GPRASP1, OPRL1, TRPV6, GJB3, H4C4, PKD1L2, HLA-DQB2, NPFF, CRYBB2, CD53, HEATR9, CDH5, CD84, ECE2, EPHA7, PICK1, TREML2, PPIC, C2orf66, FAM90A26, RSL1D1, KCNK4, USH1G, CX3CL1,
TBPL2, ZFAND1, LOXL4, TRPV5, ITGB3, CFAP184, POMK, GUCY2F, ZNF561, COL20A1, IQCJ, C13orf46, DNAJB2, DLX3, ZNF623, TMTC4, TBX1, TIGD3, CIMIP7, PPP1R1B, KIAA1958, CCDC166, ALOX15B, PRR29, MTMR9,
CRX, MYL4, BTBD16, MRPL28, WNT4, LTF, MNX1, CHTF8, TBXT, TSLIG2, KCNU1, HAO2, ARHGEF38, LDB3, HNF4A, SCNN1G, GP2, ATOH8, OR10A2, FOSL2, RAB4A, GARS1, APP, CPNE5, SRARP,
CELA3B, ORM2, GPX5, CD274, TPBGL, HHEX, AMPD1, CBLIF, EVA1A, ELF5, PDILT, YTHDF1, CDH17, SPAAR, METTL16, CCL25, AMER3, FAM240A, SPMIP1, PNPLA5, TMPRSS4, PTGFR, ZNF396, TRIM22, TM2D1,
DSG1, VCP, STEAP4, PCDHB14, PCDHB8, H2AC21, EVI5, LST1, TAS2R19, MAOB, CD19, HOXB1, HMGA2, EDA, DEPP1, FIZ1, PCDHB13, SMARCA5, KLHL31, CYP4B1, IKZF5, TJAP1, ROR1, PRICKLE4, ERVW-1,
VPS53, GNGT2, ARL6IP5, IL18R1, CCDC17, NONO, SVOP, ZNF143, SNAI2, CLCA2, GDPD4, NKD1, CDC20B, LYL1, GGT5, KCNJ2, ZDHHC18, NANP, STAP2, COL15A1, OR4D1, RAMP3, SLC6A12, MYO1A, ARHGAP15,
RNF112, FAM81B, SERPINB5, TRIM67, SPATA46, ARMH3, GTF2H2C, PGR, CDCP2, ZC3H11B, CLK3, FBXO32, SERPINC1, NGF, OR1B1, SPDYE6, OPRM1, COXFA4L3, OR52N1, ZNF765, NR0B1, CFAP47, FIMP1, RPUSD2, EGR2,
ZSCAN4, COX7B2, SPATA3, ALDH8A1, ZNF257, PPP4R1, SERINC4

Silenced gene: ZMYM6
